Organism: Homo sapiens
Source: Harmonizome dataset LINCS L1000 CMAP Signatures of Differentially Expressed Genes for Small Molecules
Set type: small molecule perturbation
Association: gene-small molecule associations by differential expression of gene following small molecule perturbation
Measurement: gene expression by L1000 assay

Increased expression (160):
1060P11.3, ARC, ARHGEF2, ASNS, ATF3, BAG3, BHLHE40, BMP2, BTG1, BTG2, CA2, CCL20, CCNL1, CD200, CD55, CDKN1A, CDKN2AIP, CEBPB, CEBPG, CHAC1, CHD1, CHIC2, CHORDC1, CKS2, CLDN3,
CLDN4, CPE, CRY1, CSTA, CX3CL1, CXCL1, CXCL13, CXCL2, CXCL3, CXCL5, CXCL8, CYP1B1, DDIT3, DDX21, DLK1, DNAJA1, DNAJB1, DNAJB9, DUSP1, DUSP10, DUSP2, DUSP5, DUSP6, EFNB2, EGR1,
EGR2, EGR3, EIF4A1, ELF5, ETS1, FOS, FOSB, GABRP, GADD45A, GADD45B, GEM, GLS, GNG11, GTF2B, GUSBP11, H2BC8, HBEGF, HERPUD1, HES1, HLA-DQA1, HLA-DQB1, HMGCS1, HMOX1, HSPA1A, HSPA6,
HSPA8, HSPD1, HSPH1, IDI1, IER2, IER3, IER5, IFRD1, IGHM, IGLV2-23, IL6, INHBA, INSIG1, IRF8, IRS2, ISG20, JCHAIN, JUN, JUNB, JUND, KLF10, KLF4, KLHL24, KLK10, KRT81,
LDLR, LIF, MAFF, MAN1A1, MAP7, MAPKAPK5, MCL1, MMP7, MSMO1, MYC, NAMPT, NFIL3, NR4A1, NR4A2, NR4A3, NRIP1, NUP58, ODC1, PELI1, PLAU, PMAIP1, PPP1R15A, PTGS2, RABGGTB, RAPGEF5,
RGCC, RGS16, RGS2, RHOB, RND1, RRP12, SAT1, SCGB1D2, SCGB2A2, SIK1, SLC12A2, SOD2, SOX9, SQLE, TAF1D, TBX3, TCF7L2, TFPI2, TGFA, TIPARP, TM4SF1, TNFAIP3, TNFAIP6, TRIB1, TRIM2,
TSC22D1, VEGFA, VTCN1, XBP1, XIST, ZFP36, ZFP36L2, ZNF165, ZNF195, ZNF331

Decreased expression (68):
- NR2F1 (nuclear receptor subfamily 2 group F member 1)
- KANK2 (KN motif and ankyrin repeat domains 2)
- ATP5F1D (ATP synthase F1 subunit delta)
- DAPK1 (death associated protein kinase 1)
- NDUFA3 (NADH:ubiquinone oxidoreductase subunit A3)
- RETREG3 (reticulophagy regulator family member 3)
- S100A2 (S100 calcium binding protein A2)
- NREP (neuronal regeneration related protein)
- IQGAP2 (IQ motif containing GTPase activating protein 2)
- GSTA4 (glutathione S-transferase alpha 4)
- PPIC (peptidylprolyl isomerase C)
- CD99 (CD99 molecule (Xg blood group))
- ECI2 (enoyl-CoA delta isomerase 2)
- NAT1 (N-acetyltransferase 1)
- NUDCD3 (NudC domain containing 3)
- ZBTB18 (zinc finger and BTB domain containing 18)
- TBC1D16 (TBC1 domain family member 16)
- CBR3 (carbonyl reductase 3)
- ERBB2 (erb-b2 receptor tyrosine kinase 2)
- F13A1 (coagulation factor XIII A chain)
- ACP6 (acid phosphatase 6, lysophosphatidic)
- PCGF2 (polycomb group ring finger 2)
- TRAK2 (trafficking kinesin protein 2)
- BLTP2 (bridge-like lipid transfer protein family member 2)
- DCXR (dicarbonyl and L-xylulose reductase)
- CCNF (cyclin F)
- ABCB6 (ATP binding cassette subfamily B member 6 (LAN blood group))
- LGALS3BP (galectin 3 binding protein)
- CDH2 (cadherin 2)
- SERPINB3 (serpin family B member 3)
- GLUL (glutamate-ammonia ligase)
- SLC4A4 (solute carrier family 4 member 4)
- DAG1 (dystroglycan 1)
- TXNIP (thioredoxin interacting protein)
- TUBB6 (tubulin beta 6 class V)
- NR1H2 (nuclear receptor subfamily 1 group H member 2)
- IFIT1 (interferon induced protein with tetratricopeptide repeats 1)
- SORD (sorbitol dehydrogenase)
- CAP2 (cyclase associated actin cytoskeleton regulatory protein 2)
- GAS2L1 (growth arrest specific 2 like 1)
- TCN1 (transcobalamin 1)
- ANXA6 (annexin A6)
- FAM162A (family with sequence similarity 162 member A)
- RPS4Y1 (ribosomal protein S4 Y-linked 1)
- MAGED1 (MAGE family member D1)
- BST2 (bone marrow stromal cell antigen 2)
- COASY (Coenzyme A synthase)
- DKK1 (dickkopf Wnt signaling pathway inhibitor 1)
- COL5A1 (collagen type V alpha 1 chain)
- DDX3Y (DEAD-box helicase 3 Y-linked)
- ATP6V0E1 (ATPase H+ transporting V0 subunit e1)
- TSPAN3 (tetraspanin 3)
- CYFIP2 (cytoplasmic FMR1 interacting protein 2)
- SLC16A3 (solute carrier family 16 member 3)
- AK4 (adenylate kinase 4)
- TNS3 (tensin 3)
- RETSAT (retinol saturase)
- PIP4K2B (phosphatidylinositol-5-phosphate 4-kinase type 2 beta)
- MYLK (myosin light chain kinase)
- S100A7 (S100 calcium binding protein A7)
- GSTM3 (glutathione S-transferase mu 3)
- KDM3A (lysine demethylase 3A)
- ERLIN2 (ER lipid raft associated 2)
- B3GNT1
- EMP3 (epithelial membrane protein 3 (MAM blood group))
- PCYOX1L (prenylcysteine oxidase 1 like)
- PEBP1 (phosphatidylethanolamine binding protein 1)
- COG2 (component of oligomeric golgi complex 2)

Gene list: BRD-K16533489_-666_HA1E_6.0_h_10.0_um
